Organism: Mus musculus
Source: Enrichr library RNAseq Automatic GEO Signatures Mouse
Set type: genes differentially expressed between conditions of a GEO RNA-seq study

Up-regulated or higher (250):
Notch1, 1700025G04Rik, Hap1, Gpr137b, Ctxnd1, Bzw2, Hif1a, Gria2, Itga6, Nos1, Bod1l, Zfhx4, Vsnl1, Lix1, Fbrsl1, Rbbp6, Jam3, Spred1, Btrc, Kmt2a, Elmo1, Hnrnpd, Gdpd2, Celf2, Cttnbp2,
Brd4, Arap2, Csrp2, Gnai1, Ust, Ncan, Dpp6, Fbln2, Spint1, Ptprz1, Calm2, Sned1, Cpne4, Ccdc47, Diras2, Asxl3, Slc1a1, Cxcr4, Crabp1, Pou6f1, Map4k4, Tspan7, Ca10, Chl1, Hnrnph3,
Nop58, Supt6, Pfdn2, Tet3, Ptgds, Me3, Gria1, mt-Nd5, Them5, Peli2, Cpm, Rfx4, Pals2, Nrxn1, Ube2i, Ctnna1, Dock2, Snx16, Rap1gap, Arpp21, Tril, Ncam1, Plk2, Igfbp2, Hdac4,
Gcnt1, Vstm2a, Nav1, Tnc, Ogt, Dnm3, Tardbp, Map3k1, Cubn, Pou3f1, Dipk2a, Ddhd1, Acsbg1, Gpr37, Hipk3, Shtn1, Akap8, Dusp16, Rap1a, Rmnd5a, Cdh6, Plpp1, Col9a3, Astn2, Cdc42ep3,
Spock1, Piwil2, Tmem35a, Tiparp, Srsf1, Slc6a15, Rbm25, Mtmr3, Chd8, Pou3f2, Eif4h, Tmtc2, Cx3cl1, Dst, Peli1, Epha7, mt-Cytb, Ednrb, Trpm3, Ptpn14, Crtac1, H3f3b, Rab7, Ttc3, Paxbp1,
Aplp2, mt-Nd2, Tspan13, Gnptg, Nr2f1, Hnrnph1, F5, Slain1, Tnrc6c, Hr, Luc7l3, Arhgap15, Baiap2, Igsf11, Adamts7, Chd4, Serbp1, Nptx1, Cdh8, Ezr, Zfp516, Unc80, Hcn1, Gm45140, Rit2,
Pde1c, Marveld3, Ankmy2, Gm20716, Hs2st1, Zdhhc17, Zfand6, Adgrb2, Prpf38b, Srsf11, Tox3, Dnah5, Timp3, Tra2b, Chd6, Pnn, Arnt2, Ctsc, Fbp1, Gsk3b, H1f2, Crocc2, Lpcat1, Calb2, Msl2,
Tmc3, Slc26a7, Magi3, Ybx1, Fam98b, Ric3, Sfrp1, Ylpm1, Tomm22, Pla2g5, Vxn, Scn8a, Mpzl1, Ssbp3, Gpr179, Srgap1, Ddx42, mt-Nd6, Ncald, Cdh4, Bcas2, Myt1, Slitrk1, Abca1, Sdc4,
Cxcl14, Galnt2, Minar2, Sox4, Zc3h13, Serpine2, Nedd9, Hnrnpa3, Cnksr3, Kcna1, Cpeb4, Ppp1r15a, Abtb2, Csnk1g3, Zfp799, Celf4, Snhg11, Atp1b2, Mamdc2, Cbx3, Bcl9, Rapgef2, Aard, Pde1a, Hmgb3,
Xkr6, Gatad2b, Ssb, Hnrnpc, Nav2, Megf10, Fyn, Slc12a2, Unc5c, Tnik, P4ha3, Dock9, Slc38a4, Zcrb1, Tmem47, Pak1, Kcnj10, Med13l, Tomm20, Piwil4, Mapk1ip1l, Lama1, Cadm1, Zmynd11, Ankrd11

Down-regulated or lower (250):
Aacs, Aatk, Abca8a, Abca8b, AC109138.1, Acaca, Acly, Acsl3, Acss2, Adam10, Adamtsl5, Adcy1, Adnp, Ahcyl, Ank, Ank3, App, Arhgap19, Arhgap31, Arhgef10, Art3, Aspa, B3galt2, Cadm4, Capn2,
Carns1, Caskin2, Cav1, Cd24a, Cd59a, Cd9, Cers2, Cers4, Cfap100, Cfh, Chst2, Cipc, Cldn19, Clip3, Cltb, Cmtm5, Cntf, Cntn1, Col15a1, Col1a2, Col23a1, Col28a1, Col3a1, Ctnnal1, Cyb5r3,
Cyp2j6, Cyp51, D630003M21Rik, Ddn, Degs1, Deptor, Dhcr24, Drp2, Dusp15, Dusp3, Ecscr, Eef1a1, Efhd1, Egfl8, Ehd1, Eid1, Ell2, Elovl1, Elovl6, Emid1, Endod1, Entpd2, Epdr1, Evi5l, Fa2h,
Fads1, Fads2, Fam107a, Fam178b, Far1, Fasn, Fdft1, Fdps, Fgf1, Fndc1, Frmd3, Fscn1, Fut8, Fxyd3, Gal3st1, Gas2l3, Gatm, Gjb1, Gjc3, Glod4, Gpd1, Gpm6b, Gpr37l1, Gramd2a, Hepacam,
Hmgcr, Hmgcs1, Hsd17b12, Hsd17b7, Idh1, Idi1, Igf2, Igflr1, Il16, Insig1, Iqsec1, Itgb4, Itm2a, Kank2, Kazn, Kcnk1, Kctd11, Kif19a, Kmt5a, L1cam, Ldlr, Lgi1, Lgi4, Limch1, Lipa,
Lrrc8b, Lss, Lurap1, Luzp2, Mal, Mapk3, Mapk8ip1, Mast2, Matn2, Mboat1, Mid1ip1, Mlec, Mme, Mmp15, Mpz, Mras, Msmo1, Mt3, Mag, Mvb12b, Mvd, Myo1d, Ncmap, Ndfip2, Ndrg1,
Nek1, Nfasc, Nherf2, Nid2, Npc2, Cnp, Nr4a2, Nsdhl, Ogn, Olfml2b, Pank3, Paqr6, Pcsk6, Pcyt2, Pea15a, Peds1, Pink1, Pip4k2a, Pisd, Plaat3, Plekha4, Plekhb1, Plekhg2, Plekhg3, Pllp,
Plp1, Plxnb1, Plxnb3, Pmp2, Postn, Ppip5k2, Mbp, Prkab2, Prkcq, Prrg1, Prrg3, Prx, Psmf1, Pter, Ptprt, Pmp22, Rap1gds1, Rdh11, Reep5, Reep6, S100b, Sc5d, Sccpdh, Scd1, Scd2,
Scn7a, Scube1, Secisbp2l, Selenoi, Sema3b, Sema4c, Sema4g, Septin3, Serpind1, Serping1, Sh3pxd2a, Shc4, Sigmar1, Sirt2, Slc22a23, Slc25a1, Slc25a23, Slc38a2, Slc6a6, Slc7a2, Smtn, Snca, Sncg, Snx7, Acat2,
Sorbs1, Sox10, Sparc, Sparcl1, Sptb, Sptbn5, Sqle, St6gal1, Stard4, Stmn1, Ston1, Stxbp1, Tkt, Tlcd3a, Trp53inp2, Tuba1a, Ugt8a, Usp6nl, Vat1l, Vim, Wipi1, Wwp1, Zdhhc3, Zdhhc8, Zdhhc9

Gene list: Rnf40-Dependent Monoubiquitination Nervous Myelination GSE146629 1
Study: GSE146629
